Organism: Homo sapiens
Source: Harmonizome dataset LINCS L1000 CMAP Signatures of Differentially Expressed Genes for Small Molecules
Set type: small molecule perturbation
Association: gene-small molecule associations by differential expression of gene following small molecule perturbation
Measurement: gene expression by L1000 assay

Increased expression (5):
BGN CD163 CFB HMOX1 NQO1

Decreased expression (3):
- ADH5 (alcohol dehydrogenase 5 (class III), chi polypeptide)
- MARCKS (myristoylated alanine rich protein kinase C substrate)
- EDNRB (endothelin receptor type B)

Set: BRD-A64479082_-666_A375_6.0_h_10.0_um
